Organism: Homo sapiens
Source: Harmonizome dataset CMAP Signatures of Differentially Expressed Genes for Small Molecules
Set type: small molecule perturbation
Association: gene-small molecule associations by differential expression of gene following small molecule perturbation
Measurement: gene expression by microarray

Increased expression (98):
- PRKCQ (protein kinase C theta)
- SULT1E1 (sulfotransferase family 1E member 1)
- MAP2 (microtubule associated protein 2)
- KRT85 (keratin 85)
- VPREB1 (V-set pre-B cell surrogate light chain 1)
- PNPLA2 (patatin like domain 2, triacylglycerol lipase)
- SFI1 (SFI1 centrin binding protein)
- OR1F1 (olfactory receptor family 1 subfamily F member 1)
- MEGF6 (multiple EGF like domains 6)
- FAP (fibroblast activation protein alpha)
- COX6A2 (cytochrome c oxidase subunit 6A2)
- CYTH3 (cytohesin 3)
- HTR7 (5-hydroxytryptamine receptor 7)
- PLSCR2 (phospholipid scramblase 2)
- VTN (vitronectin)
- CEACAM3 (CEA cell adhesion molecule 3)
- PBX1 (PBX homeobox 1)
- IRX4 (iroquois homeobox 4)
- UBE3A (ubiquitin protein ligase E3A)
- POU2F3 (POU class 2 homeobox 3)
- PCDH12 (protocadherin 12)
- IRF4 (interferon regulatory factor 4)
- LCAT (lecithin-cholesterol acyltransferase)
- IL2 (interleukin 2)
- BMP5 (bone morphogenetic protein 5)
- SERPINI2 (serpin family I member 2)
- RRAGD (Ras related GTP binding D)
- ABCB1 (ATP binding cassette subfamily B member 1)
- PEX16 (peroxisomal biogenesis factor 16)
- CR1 (complement C3b/C4b receptor 1 (Knops blood group))
- PCDHGA3 (protocadherin gamma subfamily A, 3)
- KLK13 (kallikrein related peptidase 13)
- DNASE1 (deoxyribonuclease 1)
- ESR1 (estrogen receptor 1)
- DCSTAMP (dendrocyte expressed seven transmembrane protein)
- MSX2 (msh homeobox 2)
- CLCN7 (Cl-/H+ antiporter 7)
- CASZ1 (castor zinc finger 1)
- ELN (elastin)
- SNX1 (sorting nexin 1)
- CD86 (CD86 molecule)
- SRC (SRC proto-oncogene, non-receptor tyrosine kinase)
- SAG (S-antigen visual arrestin)
- LTC4S (leukotriene C4 synthase)
- GRK5 (G protein-coupled receptor kinase 5)
- DGCR5 (DiGeorge syndrome critical region gene 5)
- CD80 (CD80 molecule)
- SLC5A2 (solute carrier family 5 member 2)
- SPEF1 (sperm flagellar and cilia associated 1)
- SLC16A3 (solute carrier family 16 member 3)
- ANGPTL2 (angiopoietin like 2)
- OCA2 (OCA2 melanosomal transmembrane protein)
- LAD1 (ladinin 1)
- KHK (ketohexokinase)
- BMPR1B (bone morphogenetic protein receptor type 1B)
- H2BC17 (H2B clustered histone 17)
- HOXD1 (homeobox D1)
- PRB1 (proline rich protein BstNI subfamily 1)
- C19orf73 (chromosome 19 open reading frame 73)
- EPM2A (EPM2A glucan phosphatase, laforin)
- MAPRE3 (microtubule associated protein RP/EB family member 3)
- SLCO2B1 (solute carrier organic anion transporter family member 2B1)
- VPS45 (vacuolar protein sorting 45 homolog)
- KDM5B (lysine demethylase 5B)
- RAB40C (RAB40C, member RAS oncogene family)
- GCNT4 (glucosaminyl (N-acetyl) transferase 4)
- RIMS3 (regulating synaptic membrane exocytosis 3)
- ZPBP (zona pellucida binding protein)
- DNAJA4 (DnaJ heat shock protein family (Hsp40) member A4)
- KLK7 (kallikrein related peptidase 7)
- ARHGAP35 (Rho GTPase activating protein 35)
- KLRB1 (killer cell lectin like receptor B1)
- ELAC2 (elaC ribonuclease Z 2)
- RAPGEFL1 (Rap guanine nucleotide exchange factor like 1)
- TNFRSF9 (TNF receptor superfamily member 9)
- MAST2 (microtubule associated serine/threonine kinase 2)
- LRP2BP (LRP2 binding protein)
- CYP4F12 (cytochrome P450 family 4 subfamily F member 12)
- PKP3 (plakophilin 3)
- TTLL1 (TTL family tubulin polyglutamylase complex subunit L1)
- KLHL35 (kelch like family member 35)
- GALR3 (galanin receptor 3)
- EFCAB6 (EF-hand calcium binding domain 6)
- SLC66A1 (solute carrier family 66 member 1)
- TRIM3 (tripartite motif containing 3)
- RGS12 (regulator of G protein signaling 12)
- CTNND2 (catenin delta 2)
- ITGAM (integrin subunit alpha M)
- SPRED2 (sprouty related EVH1 domain containing 2)
- ADRA1A (adrenoceptor alpha 1A)
- NF1 (neurofibromin 1)
- P2RX6 (purinergic receptor P2X 6)
- CD248 (CD248 molecule)
- SERPINA7 (serpin family A member 7)
- SLC26A3 (solute carrier family 26 member 3)
- IFT140 (intraflagellar transport 140)
- SUGP1 (SURP and G-patch domain containing 1)
- ESR2 (estrogen receptor 2)

Decreased expression (98):
- ABCA7 (ATP binding cassette subfamily A member 7)
- ABHD18 (abhydrolase domain containing 18)
- ABHD8 (abhydrolase domain containing 8)
- ADTRP (androgen dependent TFPI regulating protein)
- ALDH2 (aldehyde dehydrogenase 2 family member)
- ALDH3A1 (aldehyde dehydrogenase 3 family member A1)
- ANKH (ANKH inorganic pyrophosphate transport regulator)
- APPL1 (adaptor protein, phosphotyrosine interacting with PH domain and leucine zipper 1)
- ARHGAP12 (Rho GTPase activating protein 12)
- ARMCX2 (armadillo repeat containing X-linked 2)
- ASPSCR1 (ASPSCR1 tether for SLC2A4, UBX domain containing)
- ASTN2 (astrotactin 2)
- AXIN1 (axin 1)
- BACH2 (BACH transcriptional regulator 2)
- BCORL1 (BCL6 corepressor like 1)
- BOLA1 (bolA family member 1)
- BRAF (B-Raf proto-oncogene, serine/threonine kinase)
- BRIP1 (BRCA1 interacting DNA helicase 1)
- C17orf75 (chromosome 17 open reading frame 75)
- CA9 (carbonic anhydrase 9)
- CD82 (CD82 molecule)
- CES3 (carboxylesterase 3)
- COL21A1 (collagen type XXI alpha 1 chain)
- CPPED1 (calcineurin like phosphoesterase domain containing 1)
- CRISPLD2 (cysteine rich secretory protein LCCL domain containing 2)
- CYP20A1 (cytochrome P450 family 20 subfamily A member 1)
- DAPP1 (dual adaptor of phosphotyrosine and 3-phosphoinositides 1)
- DBNDD1 (dysbindin domain containing 1)
- DEAF1 (DEAF1 transcription factor)
- DENND4A (DENN domain containing 4A)
- DHX57 (DExH-box helicase 57)
- FAM204A (family with sequence similarity 204 member A)
- FCGRT (Fc gamma receptor and transporter)
- GABBR1 (gamma-aminobutyric acid type B receptor subunit 1)
- GALNS (galactosamine (N-acetyl)-6-sulfatase)
- GK3 (glycerol kinase 3)
- H2BC11 (H2B clustered histone 11)
- HDAC5 (histone deacetylase 5)
- HLA-DMA (major histocompatibility complex, class II, DM alpha)
- HOMER2 (homer scaffold protein 2)
- HPS4 (HPS4 biogenesis of lysosomal organelles complex 3 subunit 2)
- HROB (homologous recombination factor with OB-fold)
- IFNA17 (interferon alpha 17)
- IL11RA (interleukin 11 receptor subunit alpha)
- IL7 (interleukin 7)
- KCNMB3 (potassium calcium-activated channel subfamily M regulatory beta subunit 3)
- KIAA0319L (KIAA0319 like)
- KLHL36 (kelch like family member 36)
- KYAT1 (kynurenine aminotransferase 1)
- LMNB2 (lamin B2)
- LRP2 (LDL receptor related protein 2)
- LRRK1 (leucine rich repeat kinase 1)
- MICAL1 (microtubule associated monooxygenase, calponin and LIM domain containing 1)
- MRM1 (mitochondrial rRNA methyltransferase 1)
- MTG1 (mitochondrial ribosome associated GTPase 1)
- NABP2 (nucleic acid binding protein 2)
- NDE1 (nudE neurodevelopment protein 1)
- NFKBIL1 (NFKB inhibitor like 1)
- NFS1 (NFS1 cysteine desulfurase)
- NID2 (nidogen 2)
- NPR3 (natriuretic peptide receptor 3)
- OLFML3 (olfactomedin like 3)
- PALM (paralemmin)
- PARPBP (PARP1 binding protein)
- PCSK7 (proprotein convertase subtilisin/kexin type 7)
- PDZD2 (PDZ domain containing 2)
- PDZK1 (PDZ domain containing 1)
- PIEZO1 (piezo type mechanosensitive ion channel component 1 (Er blood group))
- PIM2 (Pim-2 proto-oncogene, serine/threonine kinase)
- PLXNB3 (plexin B3)
- POLL (DNA polymerase lambda)
- POLR1F (RNA polymerase I subunit F)
- QTRT1 (queuine tRNA-ribosyltransferase catalytic subunit 1)
- RABL6 (RAB, member RAS oncogene family like 6)
- RPAP2 (RNA polymerase II associated protein 2)
- RPP25 (ribonuclease P/MRP subunit p25)
- RUNX1-IT1 (RUNX1 intronic transcript 1)
- SCG5 (secretogranin V)
- SLC35C1 (solute carrier family 35 member C1)
- SPIDR (scaffold protein involved in DNA repair)
- TCTN1 (tectonic family member 1)
- TEP1 (telomerase associated protein 1)
- TEX30 (testis expressed 30)
- TIMM50 (translocase of inner mitochondrial membrane 50)
- TMUB2 (transmembrane and ubiquitin like domain containing 2)
- TTC33 (tetratricopeptide repeat domain 33)
- UAP1L1 (UDP-N-acetylglucosamine pyrophosphorylase 1 like 1)
- UNC119 (unc-119 lipid binding chaperone)
- UNC13B (unc-13 homolog B)
- USP18 (ubiquitin specific peptidase 18)
- VCPKMT (valosin containing protein lysine methyltransferase)
- XYLT2 (xylosyltransferase 2)
- ZNF10 (zinc finger protein 10)
- ZNF112 (zinc finger protein 112)
- ZNF215 (zinc finger protein 215)
- ZNF230 (zinc finger protein 230)
- ZNF286A (zinc finger protein 286A)
- ZNF33B (zinc finger protein 33B)

Gene set: heliotrine-4277
